Organism: Homo sapiens
Source: Enrichr library LINCS L1000 Chem Pert
Set type: genes differentially expressed after treatment with a drug or compound
Resource: https://clue.io/

Up-regulated or higher (45):
ATP2B1 DSG2 CD40 CLN3 TP53BP1 ARPC2 IFNA2 ERAP1 MAP7D3 NAXD CCL18 TWF2 ALOX5AP ERLIN1 EP400 BATF HILPDA AICDA AMT RPS6KB1 CGGBP1 RBM48 DTNA USP14 APBB2
CD47 KANSL1L LONRF3 ZNF335 ZWINT PTK2B DNAI2 ELAVL4 AMZ2 PGAM1 CDX1 BAHCC1 MISP AMDHD2 ADH5 PECR BNC2 PSORS1C2 C14orf93 CDHR1

Down-regulated or lower (13):
AREG, SPATA6, PCLAF, ACOX1, GABBR2, XK, COCH, DPT, C5, CCDC33, NR2E3, CLINT1, HLA-DMA

Gene set: CPC015 MCF7 24H-indirubin-3?-monoxime-10.0
